Organism: Mus musculus
Source: Enrichr library HDSigDB Mouse 2021
Set type: gene signatures collected for Huntington's disease research
Resource: https://www.hdinhd.org/

Genes (759):
Abca4, Abcg1, Abi3bp, Ablim3, Acap1, Acbd4, Accs, Ache, Acot1, Acot11, Acot4, Acp5, Acrbp, Acvrl1, Acyp2, Adam12, Adam33, Adamts14, Adamts15, Adamts18, Adamtsl2, Adarb2, Adcy4, Adgrf1, Adgrg5,
Adgrg6, Afap1l1, Afp, Agt, Aldh3b1, Alpk2, Ambn, Angpt2, Ankrd22, Ankrd33, Ankrd33b, Ankrd53, Ano1, Ano2, Ano4, Ano9, Ap1s3, Apln, Apoc1, Apol6, Aqp3, Arap2, Arhgap20, Arhgap24, Arhgap40,
Arhgdig, Arhgef15, Armc12, Armc3, Art5, Asb9, Asic3, Asmt, Atg16l2, Atg9b, Atp1a3, Atp8a2, B4galnt1, Barhl2, Barx2, Batf2, Bdh1, Bdkrb2, Bend7, Bex1, Bhlhe40, Birc7, Bok, Bspry, C1ql4,
C3, C4b, C7, Cabp1, Cacna1e, Cacna2d4, Cadps2, Caln1, Camk1g, Camk2n2, Capn11, Casq1, Cat, Catsperq, Cav1, Cav2, Cavin1, Cavin3, Ccdc125, Ccdc126, Ccdc160, Ccdc17, Ccdc183, Ccdc3, Ccdc33,
Cck, Ccl3, Ccm2l, Ccn3, Ccser1, Cd164l2, Cd38, Cd40, Cd44, Cd52, Cd72, Cd80, Cd9, Cd93, Cda, Cdh15, Cdh23, Cdh26, Cdh6, Cdhr1, Cemip, Chac1, Chd5, Chrna7, Cimap1b,
Cldn10, Cldn19, Cldn9, Clic5, Cnbd2, Cnmd, Cnn1, Cntn2, Cntnap2, Col15a1, Col24a1, Col3a1, Col5a3, Col6a6, Col7a1, Comt, Cpne4, Cpne8, Cpt1a, Cpt1b, Cracdl, Crip1, Cryaa, Cryba4, Crybb1,
Csmd2, Cthrc1, Ctnna2, Cxadr, Cxcl3, Cxcl5, Cxxc4, Cyba, Cyp19a1, Cyp26a1, Cyria, Cyth4, Dapl1, Dbndd2, Dcc, Dclk1, Dct, Dennd2c, Dennd2d, Dgkk, Dhrs3, Dipk1c, Disp2, Dkk1, Dkk2,
Dlgap3, Dll4, Dnaaf3, Dnah8, Dock3, Dock9, Dpep1, Drd1, Drd2, Dsc3, Dscam, Dscaml1, Dsg2, Duoxa2, Dusp13, Dusp2, Ebi3, Ecel1, Ecscr, Edn1, Egflam, Elavl4, Elf3, Elovl2, Elovl7,
Emp3, Enpp4, Eomes, Epdr1, Epha1, Ephx4, Eps8l1, Erich5, Esm1, Espn, Esrp1, Etv2, Exoc3l2, Extl1, Eya4, F10, F2rl2, Fam110c, Fam124a, Fam124b, Fam131c, Fam162b, Fam171b, Fam184a, Fam221a,
Fam227b, Fam47c, Fbln5, Fbxl16, Fbxo2, Fbxo24, Fgd3, Fgf17, Fgf8, Fgr, Fkbp1b, Flt1, Fndc11, Fosb, Foxa2, Foxa3, Foxd2, Foxi3, Foxn4, Foxp2, Foxs1, Frem2, Fstl4, Ftcd, Fxyd1,
Fxyd3, Fxyd7, Fzd8, G0s2, Gabrq, Gadd45b, Galnt17, Galnt9, Gapdhs, Gas2, Gata2, Gbgt1, Gbp2b, Gbp7, Gc, Gcnt1, Gdf6, Gdf7, Gdpd2, Gfod1, Gfra3, Ggt1, Gipc2, Gipc3, Gipr,
Gja4, Glrb, Gngt2, Gnmt, Gp5, Gpa33, Gpm6a, Gpr119, Gpr141, Gpr143, Gpr20, Gpr27, Gpr65, Gprin3, Grb7, Grid2, Grik2, Grin3b, Grm3, Gsg1l, Gucy1a2, Gxylt2, Hand2, Hapln1, Hbegf,
Hdac10, Heg1, Hes7, Heyl, Hid1, Hmgcs1, Hmx1, Hnmt, Hormad1, Hoxa7, Hoxb2, Hoxb6, Hoxb8, Hoxc10, Hoxd10, Hpca, Hpgd, Hpn, Hrh2, Hrh3, Hrk, Hs3st1, Hs3st3a1, Hs3st3b1, Hsd17b14,
Htr3b, Htra3, Hvcn1, Hyal1, Icam4, Igfbp5, Igsf11, Iho1, Il34, Il4i1, Inhba, Insig1, Insm1, Insyn1, Ip6k3, Isg20, Isl1, Isl2, Ism1, Itga10, Itgb2l, Itgb3, Itgb8, Itih5, Jdp2,
Jph2, Jph4, Kazald1, Kcnb2, Kcnc3, Kcnip3, Kcnj11, Kcnj12, Kcnj16, Kcnj2, Kcnj8, Kcnk2, Kcnn1, Kcnq1, Kcnq4, Kif12, Kiss1r, Klf15, Klf4, Klf5, Klhl14, Klk10, Klk8, Krt17, Krt20,
Krt8, Krtcap3, L3mbtl4, Lag3, Lamb3, Lamc2, Laptm5, Ldhd, Ldlrad2, Lgals1, Lgi1, Lgi4, Lingo2, Lingo3, Lmx1b, Lonrf2, Loxl4, Lratd1, Lrg1, Lrguk, Lrrc10b, Lrrc15, Lrrc3b, Lrrc7, Lrrtm1,
Lsmem2, Ltb, Ltbp2, Ltbr, Ltc4s, Lvrn, Lypd5, Mab21l2, Map6, Mapk15, Matn2, Mctp1, Megf11, Meiob, Meis1, Meox2, Mesp2, Mfap3l, Mfap5, Misp3, Mlana, Mlip, Mlkl, Mlph, Mmp10,
Mmp3, Mmp9, Mocos, Mpped1, Mpzl2, Msc, Mst1r, Mtmr11, Mtus2, Muc1, Mycbpap, Myct1, Myh6, Myl3, Myl9, Mylk3, Mymk, Myo15b, Myrf, Myrip, Ndst3, Neat1, Nebl, Neu4, Nexn,
Nfatc2, Nfib, Ngef, Nhlrc1, Niban1, Nipal1, Nipal4, Nkain4, Nkx6-2, Nlrc5, Nme8, Nos1, Notum, Noxa1, Npas4, Npffr2, Nptx1, Npy5r, Nr0b1, Nrxn3, Ntm, Ntng2, Ntrk1, Nuak1, Nxph4,
Obp2a, Obp2b, Odad1, Olfml1, Olfml2a, Olig3, Oprk1, Optn, Otx2, P2rx6, Pacsin1, Padi1, Pamr1, Panx2, Papln, Paqr6, Parp9, Pax2, Pax5, Pax6, Pax7, Pcdha11, Pcsk4, Pcyt2, Pde6b,
Pdpn, Perm1, Pfn4, Pgghg, Pgm5, Phox2b, Pid1, Pik3ap1, Pik3ip1, Pik3r5, Pik3r6, Pip5kl1, Pitx1, Pitx2, Piwil4, Pkhd1, Pkia, Pkp2, Pla2g7, Pla2r1, Plac8, Plcd4, Plcg2, Plcxd3, Plekha2,
Plp2, Plxnb3, Plxnc1, Pmel, Podnl1, Pou2f2, Ppef1, Ppfia2, Ppp1r17, Prap1, Prcd, Prelp, Prickle3, Prkg1, Prlr, Prmt8, Prnd, Prph, Prph2, Prr29, Prrt2, Prss33, Prss50, Prss8, Psd2,
Psmb9, Ptchd1, Ptgds, Ptger1, Ptges, Ptk6, Ptpn5, Ptpre, Ptpro, Pyroxd2, Rab42, Ralyl, Rapsn, Rasd2, Rasef, Rasgef1a, Rasgef1b, Rasgrf2, Rasgrp3, Rasgrp4, Rasip1, Rassf6, Rax, Rbfox1, Rbks,
Rbm11, Rbm20, Rbp7, Rcan3, Reep1, Relb, Reln, Renbp, Ret, Rgs11, Rhbdl2, Rhbdl3, Ripor3, Rln1, Rnase1, Rnf112, Rpp25, Rspo1, Rspo2, Rtn4rl1, Runx2, Ryr1, S100a1, S100z, S1pr1,
Sack1f, Scara5, Scg2, Scg3, Sdc2, Selenoi, Septin4, Serpina5, Serpinf1, Sez6l, Sfn, Sh3tc1, Shd, Shisal1, Six1, Six3, Six6, Slain1, Slc13a4, Slc13a5, Slc16a5, Slc17a7, Slc1a4, Slc24a2, Slc24a3,
Slc24a4, Slc25a35, Slc25a45, Slc27a2, Slc30a3, Slc38a3, Slc51a, Slc52a2, Slc5a11, Slc5a12, Slc5a5, Slc67a1, Slc6a1, Slc6a11, Slc7a1, Slc7a5, Slc7a7, Slc9a3, Slco2a1, Slco4c1, Slitrk3, Smpdl3b, Smtnl2, Sncb, Sntg1,
Snx32, Sod3, Sost, Sowaha, Sowahd, Sox1, Sox10, Sox17, Sox18, Sp7, Sp8, Spata1, Spn, Spock1, Spon1, Spp1, Sptbn4, Ssc5d, Sst, Sstr2, St14, Stab1, Stac, Steap1, Sting1,
Stk32b, Stmn2, Stx1b, Stxbp2, Sucnr1, Sult1a1, Sult1c2, Sv2b, Syn3, Syt1, Syt17, Tagln, Tap1, Tbc1d2, Tbc1d8b, Tbr1, Tbx10, Tbx22, Tbxa2r, Tceal7, Tcf21, Tcirg1, Tdh, Tdrd6, Tekt2,
Tekt3, Tenm1, Tent5c, Tesmin, Tex15, Thbs1, Thnsl2, Thpo, Thrb, Tie1, Tinagl1, Tldc2, Tmc8, Tmem125, Tmem132d, Tmem132e, Tmem144, Tmem184a, Tmem266, Tmem40, Tmie, Tmt1b, Tnfaip3, Tnfrsf9, Tnfsf13b,
Tnk1, Tom1l1, Trim47, Tsacc, Tspoap1, Ttll10, Ttll2, Txnip, Ubl4b, Ulbp1, Unc13d, Unc5cl, Upb1, Ush1c, Usp18, Utf1, Vamp1, Vegfd, Vgf, Vrtn, Vstm2l, Vsx2, Vwf, Wif1, Wnt1,
Wnt8b, Xirp1, Xpnpep2, Zc2hc1c, Zcchc12, Zdhhc2, Zfp3, Zfp57, Zscan10

Gene set: HD Markers In NSCs GSE74201
Study: GSE74201
